BRD-K72414522_AZD-5438_PC3_24_h_3.33_um
Homo sapiens, Harmonizome dataset LINCS L1000 CMAP Signatures of Differentially Expressed Genes for Small Molecules

Set type: small molecule perturbation
Association: gene-small molecule associations by differential expression of gene following small molecule perturbation
Measurement: gene expression by L1000 assay

Increased expression (114):
1060P11.3, A2M, ABAT, ABLIM1, ACKR3, AGR2, AGT, AKR1B10, ALDH1A1, ALDH3A1, ANO1, AREG, ASS1, ATP1B1, BDH1, BHLHE40, BHLHE41, BLNK, C3, CA12, CA9, CCL20, CD24, CELSR1, CFB,
CHGB, COXFA4L2, CSRP2, CXCL13, CXCL14, DDR1, DNAJB9, DSG2, DSP, EDNRA, EGFL6, ESR1, FGFBP1, GAA, GALNT12, GALNT14, GJA1, GPC3, GRAMD4, GRB10, HCP5, HOPX, IFI27, IL32, IRF6,
KCNK1, KRT18, KRT19, KRT8, LGALS3BP, LGALS4, LPCAT1, LTF, MAOB, MAP7, MCOLN1, MUC1, MXRA5, MYO5C, NEBL, NFATC3, NPDC1, OPN3, P4HA2, P4HTM, PALLD, PCP4, PCSK6, PEG10, PIK3C2B,
PLCB3, PLOD2, PLVAP, PON2, PPARD, PPFIA1, PSMB8, RARRES2, RBP1, RNF128, S100A14, S100P, SCD, SCG5, SCNN1A, SEL1L3, SELENOP, SERPINI1, SFN, SFTPB, SLC16A1, SLC2A1, SLC39A8, SPINK1, SPINK2,
ST14, ST6GALNAC2, SYBU, SYNGR2, TAP1, TFF3, TLCD3A, TMEM176B, TPD52, TPD52L1, TSPAN1, TSPAN3, VLDLR, WFDC2

Decreased expression (84):
- CCNB2 (cyclin B2)
- HMMR (hyaluronan mediated motility receptor)
- KIF23 (kinesin family member 23)
- CBR3 (carbonyl reductase 3)
- TOP2A (DNA topoisomerase II alpha)
- KRT15 (keratin 15)
- WNT5A (Wnt family member 5A)
- KIF4A (kinesin family member 4A)
- NRGN (neurogranin)
- GALC (galactosylceramidase)
- NOTCH2NLA (notch 2 N-terminal like A)
- CENPE (centromere protein E)
- C6orf62 (chromosome 6 open reading frame 62)
- SMS (spermine synthase)
- HOXC6 (homeobox C6)
- AURKA (aurora kinase A)
- TTK (TTK protein kinase)
- KIF20A (kinesin family member 20A)
- CCNA2 (cyclin A2)
- MKI67 (marker of proliferation Ki-67)
- JADE2 (jade family PHD finger 2)
- OSBPL8 (oxysterol binding protein like 8)
- CXCL12 (C-X-C motif chemokine ligand 12)
- KIF14 (kinesin family member 14)
- RDX (radixin)
- SLC26A2 (solute carrier family 26 member 2)
- PBK (PDZ binding kinase)
- ATF5 (activating transcription factor 5)
- EVI2A (ecotropic viral integration site 2A)
- PDGFRA (platelet derived growth factor receptor alpha)
- IARS2 (isoleucyl-tRNA synthetase 2, mitochondrial)
- GTSE1 (G2 and S-phase expressed 1)
- CREB1 (cAMP responsive element binding protein 1)
- HNRNPD (heterogeneous nuclear ribonucleoprotein D)
- PSRC1 (proline and serine rich coiled-coil 1)
- SPAG5 (sperm associated antigen 5)
- SLC38A2 (solute carrier family 38 member 2)
- APOBEC3B (apolipoprotein B mRNA editing enzyme catalytic subunit 3B)
- CITED2 (Cbp/p300 interacting transactivator with ED-rich tail 2)
- NIBAN1 (niban apoptosis regulator 1)
- BUB1 (BUB1 mitotic checkpoint serine/threonine kinase)
- GTPBP8 (GTP binding protein 8)
- ADD3 (adducin 3)
- PLK1 (polo like kinase 1)
- BIRC5 (baculoviral IAP repeat containing 5)
- HNRNPA0 (heterogeneous nuclear ribonucleoprotein A0)
- CDCA3 (cell division cycle associated 3)
- THUMPD1 (THUMP domain 1 NAT10 acetyltransferase adaptor)
- CENPA (centromere protein A)
- AP1S2 (adaptor related protein complex 1 subunit sigma 2)
- ASPM (assembly factor for spindle microtubules)
- CENPN (centromere protein N)
- SMC4 (structural maintenance of chromosomes 4)
- TMEM50A (transmembrane protein 50A)
- YKT6 (YKT6 vesicular SNARE protein)
- NCAPG (non-SMC condensin I complex subunit G)
- CDKN2C (cyclin dependent kinase inhibitor 2C)
- HMGB2 (high mobility group box 2)
- DLC1 (DLC1 Rho GTPase activating protein)
- MYBL1 (MYB proto-oncogene like 1)
- PLAC8 (placenta associated 8)
- ANP32E (acidic nuclear phosphoprotein 32 family member E)
- KIF18A (kinesin family member 18A)
- IL7R (interleukin 7 receptor)
- NEK2 (NIMA related kinase 2)
- ADI1 (acireductone dioxygenase 1)
- CAV1 (caveolin 1)
- CSGALNACT1 (chondroitin sulfate N-acetylgalactosaminyltransferase 1)
- KIF11 (kinesin family member 11)
- DLGAP5 (DLG associated protein 5)
- EPS8 (EGFR pathway substrate 8, signaling adaptor)
- MNDA (myeloid cell nuclear differentiation antigen)
- CENPF (centromere protein F)
- PPIE (peptidylprolyl isomerase E)
- CEP55 (centrosomal protein 55)
- CCN1 (cellular communication network factor 1)
- H2AZ2 (H2A.Z variant histone 2)
- CX3CR1 (C-X3-C motif chemokine receptor 1)
- H2AX (H2A.X variant histone)
- SPC25 (SPC25 component of NDC80 kinetochore complex)
- EPB41L2 (erythrocyte membrane protein band 4.1 like 2)
- MMP1 (matrix metallopeptidase 1)
- NDC80 (NDC80 kinetochore complex component)
- ATP2C1 (ATPase secretory pathway Ca2+ transporting 1)
